Set: LJP006 LNCAP 3H-A443654-10
Species: Homo sapiens
Database: Enrichr library LINCS L1000 Chem Pert
Set type: genes differentially expressed after treatment with a drug or compound
Resource: https://clue.io/

Up-regulated or higher (50):
MXRA7, MYL6B, NMU, HOXC10, DCXR, RUBCNL, TGFB1I1, LYN, GOLGA8B, SERPINE2, EPB41L2, MAOA, NTS, EIF5A, CFD, ABCC3, ANO1, ALDH5A1, SULT1C2, WNT5A, GABBR1, ME1, RAB40B, PF4, HAPLN1,
CDH2, FOLR1, EPCAM, TPM2, HOXC6, TCF7, RSRP1, RBP1, EML3, HBB, IGFBP2, PCCA, TFPI2, COL9A3, MATN2, GNG12, PAM, SEL1L3, NEAT1, IFITM1, SLC1A4, OPN3, EIF2S3, TPD52L1, ALDH2

Down-regulated or lower (82):
AHNAK2 APOLD1 ARHGEF3 ATF3 AURKA BAMBI BIRC3 BTG1 CCNE2 CDC25A CDCA4 CDK5R1 CDKN1B CEBPB CEBPG CELF2 CREM CTSK DDIT4 DDX28 DNAJB1 DUSP1 DUSP5 EIF5 ENPP1
FASTKD5 GATA2 GBP1 H2AX HERPUD1 HES1 HILPDA ID1 ID3 IER2 IER5 IRF4 JUN JUNB LXN MAFB MAFF MAPK6 MAT2A MCL1 MED17 MTF2 MYC MYO10 NET1
NFIL3 NFKBIA NOP56 NR4A3 NRIP1 NXN NXT1 PSRC1 PTGER4 RGS1 RHOB RPP38 RRS1 SETMAR SGK1 SIK1 SLC20A1 SLC38A2 SMG8 SNAI2 SNRK TACSTD2 TBPL1 TFAP2A TGFBR3
THBS1 TIPARP TMEM70 TRIM36 ZBTB10 ZFP36L2 ZNF217
